Organism: Homo sapiens
Source: Harmonizome dataset Tahoe Therapeutics Tahoe 100M Perturbation Atlas
Set type: drug perturbation
Association: gene-drug perturbation associations by differential expression of gene following drug perturbation
Measurement: gene expression by RNA-seq

Increased expression (100):
- FGFR2 (fibroblast growth factor receptor 2)
- MBNL2 (muscleblind like splicing regulator 2)
- HSPA5 (heat shock protein family A (Hsp70) member 5)
- LMO7 (LIM domain 7)
- SPTBN1 (spectrin beta, non-erythrocytic 1)
- MYH9 (myosin heavy chain 9)
- FNDC3B (fibronectin type III domain containing 3B)
- PTPRK (protein tyrosine phosphatase receptor type K)
- DSPP (dentin sialophosphoprotein)
- AHR (aryl hydrocarbon receptor)
- ATXN1 (ataxin 1)
- ANXA1 (annexin A1)
- HSPA8 (heat shock protein family A (Hsp70) member 8)
- MACC1 (MET transcriptional regulator MACC1)
- KLF5 (KLF transcription factor 5)
- EXT1 (exostosin glycosyltransferase 1)
- AHNAK (AHNAK nucleoprotein)
- SYNE2 (spectrin repeat containing nuclear envelope protein 2)
- ARHGAP32 (Rho GTPase activating protein 32)
- LOC112694756 (uncharaterized LOC112694756)
- GFPT1 (glutamine--fructose-6-phosphate transaminase 1)
- PGK1 (phosphoglycerate kinase 1)
- ERRFI1 (ERBB receptor feedback inhibitor 1)
- AGAP1 (ArfGAP with GTPase domain, ankyrin repeat and PH domain 1)
- SPTAN1 (spectrin alpha, non-erythrocytic 1)
- CTNNA1 (catenin alpha 1)
- CLTC (clathrin heavy chain)
- EZR (ezrin)
- PCSK5 (proprotein convertase subtilisin/kexin type 5)
- AKAP13 (A-kinase anchoring protein 13)
- CEMIP2 (cell migration inducing hyaluronidase 2)
- PDIA4 (protein disulfide isomerase family A member 4)
- TMC5 (transmembrane channel like 5)
- PPP1R15A (protein phosphatase 1 regulatory subunit 15A)
- TMSB4X (thymosin beta 4 X-linked)
- EEPD1 (endonuclease/exonuclease/phosphatase family domain containing 1)
- COBL (cordon-bleu WH2 repeat protein)
- PLEC (plectin)
- GOLGB1 (golgin B1)
- CTNND1 (catenin delta 1)
- H1-0 (H1.0 linker histone)
- ZNF292 (zinc finger protein 292)
- MAML2 (mastermind like transcriptional coactivator 2)
- FNIP1 (folliculin interacting protein 1)
- KLHL29 (kelch like family member 29)
- KDM3A (lysine demethylase 3A)
- PARP4 (poly(ADP-ribose) polymerase family member 4)
- RASEF (RAS and EF-hand domain containing)
- HNRNPA1 (heterogeneous nuclear ribonucleoprotein A1)
- TNFRSF21 (TNF receptor superfamily member 21)
- PTPRN2 (protein tyrosine phosphatase receptor type N2)
- HKDC1 (hexokinase domain containing 1)
- ARHGEF12 (Rho guanine nucleotide exchange factor 12)
- EIF4A2 (eukaryotic translation initiation factor 4A2)
- ZSWIM6 (zinc finger SWIM-type containing 6)
- TES (testin LIM domain protein)
- IMMP2L (inner mitochondrial membrane peptidase subunit 2)
- CANX (calnexin)
- GULP1 (GULP PTB domain containing engulfment adaptor 1)
- CD2AP (CD2 associated protein)
- POF1B (POF1B actin binding protein)
- RNF213 (ring finger protein 213)
- KDM4C (lysine demethylase 4C)
- LCN2 (lipocalin 2)
- BTBD9 (BTB domain containing 9)
- NEDD9 (neural precursor cell expressed, developmentally down-regulated 9)
- HDLBP (high density lipoprotein binding protein)
- EMP1 (epithelial membrane protein 1)
- DDX6 (DEAD-box helicase 6)
- DOCK5 (dedicator of cytokinesis 5)
- RALGAPA2 (Ral GTPase activating protein catalytic subunit alpha 2)
- PTPN14 (protein tyrosine phosphatase non-receptor type 14)
- MYOF (myoferlin)
- FHIP1A (FHF complex subunit HOOK interacting protein 1A)
- GCLC (glutamate-cysteine ligase catalytic subunit)
- SEL1L (SEL1L adaptor subunit of SYVN1 ubiquitin ligase)
- FAT1 (FAT atypical cadherin 1)
- IARS1 (isoleucyl-tRNA synthetase 1)
- ANO6 (anoctamin 6)
- KIF16B (kinesin family member 16B)
- SEC31A (SEC31 homolog A, COPII component)
- SMAD3 (SMAD family member 3)
- FRMD5 (FERM domain containing 5)
- TMTC2 (transmembrane O-mannosyltransferase targeting cadherins 2)
- EXPH5 (exophilin 5)
- HBP1 (HMG-box transcription factor 1)
- ZCCHC7 (zinc finger CCHC-type containing 7)
- KDM5C (lysine demethylase 5C)
- TIPARP (TCDD inducible poly(ADP-ribose) polymerase)
- IGF2BP2 (insulin like growth factor 2 mRNA binding protein 2)
- MBNL1 (muscleblind like splicing regulator 1)
- DST (dystonin)
- DSCAM (DS cell adhesion molecule)
- CALU (calumenin)
- ASAP2 (ArfGAP with SH3 domain, ankyrin repeat and PH domain 2)
- EXOC4 (exocyst complex component 4)
- MORF4L2 (mortality factor 4 like 2)
- RFX3 (regulatory factor X3)
- MYO6 (myosin VI)
- LDLRAD4 (low density lipoprotein receptor class A domain containing 4)

Decreased expression (100):
CEACAM5, NPSR1, PTMA, TMSB10, RPL35A, CEMIP, S100A6, RPS6, HSP90B1, GAPDH, POTEF, RPLP1, S100A10, FTL, RPL23, SCD, PPDPF, GPRC5A, RPS19, CD55, HMGA1, HSD17B12, S100P, RPS3, B2M,
S100A11, LOC102724023, IFI27, TPM4, PDIA3, RPL12, ZFP36L2, S100A9, RPL34, WWC1, RPS8, RPS24, C6orf132, PRSS3, MUC1, SLC6A14, RPS25, KRT19, FLNB, RPL37A, RPL31, RPS17, JUP, LYZ, ATP1B1,
KLK10, ACACA, ACTG1, RPS12, CEACAM6, GMDS, ANXA2, SERPINB1, INSIG1, RRBP1, EGR1, RPL11, GPX2, AREG, PABPC1, CEACAM1, RPL26, PRKCA, TMBIM1, RPL9, RPS21, SPINT2, PSMA7, PFN1, UQCRB,
ACSL3, CCNL1, MUC17, HLA-B, RPS14, RPS13, RPS27, ITGB4, RPS29, RPL36, RPL8, RPL13A, YBX1, RPLP2, RPS16, RPL36A, RPL5, ANO1, GSTP1, FASN, ID1, SMC4, SLC25A5, RPL27, TFF2

Gene list: Tucatinib_KATO III
Tucatinib perturbation in KATO III cell line (Tahoe Therapeutics)
